Organism: Homo sapiens
Source: Enrichr library LINCS L1000 Chem Pert
Set type: genes differentially expressed after treatment with a drug or compound
Resource: https://clue.io/

Up-regulated or higher (20):
GLP2R, FUBP1, DGCR6L, GABRP, CGREF1, CALM1, COL19A1, CTTN, RAC2, HDAC6, CAPN10, SUB1, ANPEP, FDFT1, HCCS, HNRNPA3, ETV2, BBIP1, MTF2, ZNF132

Down-regulated or lower (30):
AASS ABCE1 ABHD2 ADAMTS7 ADH5 AGFG2 APOA1 ATP2B2 ATP6V1D BAD BDH2 BMP1 BSPRY CACNA1I CCL19 CDK7 CNIH1 DPP6 EED ERBB3 FKBP4 GAS2 GINS3 HSPH1 KLHL21
LPGAT1 MELK NREP SH3BP5 SQOR

Gene set: CPC006 HCC515 6H-ku-0063794-10.0
